interleukin 28B_human_hepatocyte_GDS4390_ligand:189
Homo sapiens, Enrichr library Ligand Perturbations from GEO

Study: GDS4390
Set type: genes differentially expressed after treatment with a ligand
Resource: http://www.ncbi.nlm.nih.gov/geo/

Up-regulated or higher (398):
ACHE, ACOT7, ACY3, ADPRS, AGTRAP, AKAP3, AKR1C6P, ANGPTL1, ANGPTL6, ANGPTL8, APOA4, APOA5, APOBEC3G, APOF, APOL1, APOL3, APOL6, ARHGEF19, ARL14, ATXN7L1, AVPI1, AXL, AZGP1P1, AZI2, B3GNT9,
BATF2, BCO1, BIRC3, BLNK, BLZF1, BST2, BTC, BTN3A1, BTN3A2, BTN3A3, C11orf52, C17orf100, C17orf67, C4A, CARD16, CARINH, CASP1, CBLN3, CCDC146, CCL8, CCND3, CD274, CD40, CD47, CD68,
CDHR5, CDK18, CEACAM1, CEACAM6, CFAP126, CIMAP1B, CLEC2B, CLIP3, CMPK2, CMTR1, CNIH3, CNP, CSAG3, CST3, CTNNBL1, CTRL, CTSO, CTSS, CX3CL1, CXCL10, CXCL11, CYP11A1, CYP21A2, CYP2C19, CYP2J2,
DCP1A, DDO, DDX60, DDX60L, DENND2D, DHX58, DLGAP4-AS1, DNAAF1, DNAJC1, EBF4, EFNA1, EIF2AK2, ENKUR, ENPEP, EPSTI1, ESPNL, ETV6, ETV7, FANCA, FBXO6, FLT3LG, FSIP1, GBP1, GBP1P1, GBP2,
GBP3, GBP4, GBP5, GIMAP2, GMPR, GNB4, GPRC5C, GRINA, GSDMB, GSDMD, GTPBP1, H2AC18, H2AC19, H4C11, H4C12, HCG26, HCG4, HCP5, HCP5B, HDX, HELZ2, HERC5, HERC6, HK2, HLA-E,
HLA-F, HLA-G, HRCT1, HSH2D, HSPB9, HTR2B, IAPP, IFI16, IFI27, IFI27L1, IFI35, IFI44, IFI44L, IFI6, IFIH1, IFIT1, IFIT2, IFIT3, IFIT5, IFITM1, IGFLR1, IGSF9, IL18BP, IL18RAP, IL1RN,
IL20RB, IL22RA1, IL7, INTS12, IRF1, IRF7, IRF9, ISG15, ISG20, ITPKA, ITPRIP, JADE2, JAK2, KCNK5, KIAA0040, KIR2DL3, KLHDC7B, KNL1, LAMP3, LAP3, LGALS3BP, LGALS9, LINC00487, LMO2, LNPEP,
LOC100129907, LOC100287289, LOC100287728, LOC100506606, LOC100506831, LOC100506935, LOC101927027, LOC101927934, LOC388820, LOC728743, LY6E, MAB21L2, MAK, MAP2, MARCKSL1, MARVELD3, MASTL, MDK, MFSD12, MLKL, MND1, MOB3C, MOV10, MRPL17, MST1R,
MT1M, MUC1, MUC3A, MUC3B, MVB12A, MX1, MX2, MYD88, N4BP1, NAPA, NAT8, NAT8B, NEURL3, NKAPP1, NLRC5, NMI, NOD1, NOD2, NR1D1, NR1I2, NT5C3A, NT5E, NTNG2, NUB1, OAS1,
OAS2, OAS3, OASL, OR2A7, OR52K3P, PABIR3, PARP10, PARP12, PARP14, PARP8, PARP9, PATL2, PAXIP1-AS2, PCK1, PFKFB4, PHACTR4, PIK3AP1, PIK3R3, PKD2L1, PLA1A, PLA2G2A, PLAAT2, PLAAT4, PLEK2, PLEKHA4,
PLEKHF1, PLSCR1, PNPT1, POLA2, POR, PPFIA3, PPM1K, PRKD2, PRR15, PRSS8, PSMB10, PSMB8, PSMB8-AS1, PSMB9, PTPRH, PXK, RABAC1, RABGAP1L, RAD9A, RASGEF1B, RASGRP3, RBM43, RET, RFX5, RHOC,
RIGI, RILP, RIPK1, RIPK2, RNF114, RNF19B, RNF213, RNF31, RNF43, RSAD2, RTP4, RXRG, SAMD9, SAMD9L, SAMHD1, SCAMP1-AS1, SDS, SDSL, SECTM1, SELENOO, SELL, SERPINB9P1, SERTAD1, SHFL, SIDT1,
SIGIRR, SKAP1, SLC13A5, SLC15A3, SLC25A28, SLC27A3, SLC2A12, SLC37A4, SLC6A12, SLCO4C1, SLCO5A1, SLFN12, SLFN5, SMCO3, SOCS1, SP100, SP110, SPAG4, SSBP3, SSBP3-AS1, STARD4, STARD5, STAT1, STAT2, STAT4,
STAT5A, SYNPO2, TAFA1, TAP1, TAP2, TBC1D1, TDRD7, TENT5A, TENT5C, TFF1, TFF2, THOP1, TICAM1, TIGD3, TLR3, TLX1, TMEM116, TMEM140, TMEM179B, TMEM86B, TMEM92, TNFAIP3, TNFRSF10A-DT, TNFRSF11A, TNFSF10,
TNFSF12-TNFSF13, TNFSF13, TNFSF13B, TRAFD1, TRANK1, TREM1, TREX1, TRIM21, TRIM22, TRIM26, TRIM38, TRIM5, TRIM56, TRIM6-TRIM34, TRIM69, TXNIP, TYMP, UBA7, UBE2L6, UBQLNL, UNC93B1, UPP2, USP18, USP30-AS1, USP42,
VAMP5, VEZF1, WARS1, WNT11, XAF1, YEATS2, ZBP1, ZBTB16, ZBTB42, ZC3HAV1, ZCCHC2, ZFHX4-AS1, ZFY-AS1, ZFYVE26, ZG16, ZMYND15, ZNF107, ZNF136, ZNF296, ZNF684, ZNF766, ZNFX1, ZNRD2-DT

Down-regulated or lower (201):
ACO1, AGO1, AGO2, AHNAK2, AKR1D1, ALDH1A3, ALDH3A1, ANKRD1, ANXA3, APPL2, ARB2A, ARRDC3, ASAP2, ASPM, BCAT1, BRI3BP, C2orf76, C4orf54, C9, CCDST, CCL2, CCN1, CD109, CDC20, CEMIP2,
CENPE, CEP55, CERK, CES5A, CMTM4, COL16A1, COTL1, CRP, CRY1, CYP2E1, CYP7A1, DANCR, DCK, DCPH1, DDHD2, DEPDC1B, DLGAP5, DNAH5, DPY19L3, DSEL, EDN1, EEIG2, EML1, EPR1, FAM171A1,
FBXO30, FBXW10, FECH, FGA, FGF2, FKTN, FMO4, FRMD6, FSTL1, GABPB2, GBA3, GEM, GET1, GFPT1, GLDC, GOLGA6L5P, GPATCH11, GSTA3, GXYLT1, GYS2, H1-1, HEATR5A, HMBOX1, HMCN1, HMMR,
ITGAE, ITGB6, KBTBD8, KCNN2, KDM5D, KIF4A, KLHL13, LECT2, LINC00294, LINC00862, LINC01963, LMCD1, LOC100287807, LOC100505712, LOC100505731, LOC100505759, LOC100506019, LOC100506022, LOC100506162, LOC100506676, LOC100506730, LOC100506748, LOC100506870, LOC100506948, LOC100507455,
LOC100507620, LOC100507773, LOC284513, LOC285178, LOC338620, LOC730101, LOC90784, LONRF2, LRFN5, LRRC37A2, MAP1B, MB, MBL2, MCM2, MLLT11, MORC4, MSN, MSRB3, MTHFD2L, MTPN, MTURN, MYL9, NAA20, NANOS1, NAP1L2,
NCEH1, NEXN, NIBAN1, NPPB, NRAS, NUAK2, NUP93, ODC1, OSBPL3, OTUD6B-AS1, P2RX5, PBK, PEG10, PF4V1, PGBD4, PITPNA-AS1, PKIB, PLA2G12A, PLS1, PNPLA4, PPIP5K2, PRC1, QPCT, RAI2, RBM24,
REEP1, RELN, SACS, SCGN, SCN9A, SERINC5, SERPINB2, SESN3, SFRP4, SH3BGRL2, SLC16A4, SLC16A7, SLC25A16, SLC2A2, SLC39A10, SMARCAD1, SMC4, SMKR1, SNHG14, SNX30, SPHAR, SPX, SRD5A2, ST20-AS1, TAGLN,
TENM2, TGFB1I1, TGFB2, THBS1, TIMP3, TMEM117, TMEM158, TMEM168, TMEM170B, TMEM237, TOP2A, TPM4, TPX2, TSPAN12, TTC3, UBE2Q2, UBE4B, UCHL1, WASF3, XK, ZDBF2, ZIC2, ZMAT3, ZNF367, ZNF704,
ZNF850
